Gene set: Mifepristone
Species: Homo sapiens
Database: Enrichr library Proteomics Drug Atlas 2023
Set type: proteins whose abundance changes after treatment with a compound
Resource: https://www.nature.com/articles/s41587-022-01539-0

Up-regulated or higher (148):
RCOR1 VMP1 MT1F ABHD2 SEPTIN4 RPL23A BSN TNFRSF12A NSMCE4A RAN PGK1 NONO CYP24A1 CDC23 ADIRF MRPL30 NALCN SDF2L1 KIF3C FERMT1 TBX3 NUDC ATAD3A SS18 ITGA3
TUBA1A SLC30A6 CPOX ALPK3 SUMO1 MRPS11 MOB1B DSG2 SRSF5 ITGA6 KLC1 RBX1 CYP1A1 GSTO1 SRSF4 UBE2O WASF1 ABHD4 JAGN1 TMED2 RPL37A RPL31 PSMD1 MRPS16 PTPRD
PIP CENPI CCT4 ATP13A3 TNS2 LAP3 CROCC2 TKT CCT3 DYNLL1 TRIM41 HECW2 CKM LASP1 PRSS8 ACTA1 RPS23 TBL1XR1 PMM2 PSMC6 RPS7 PFN2 ME1 SLC26A11 EPHA4
HNRNPA0 CASZ1 RPL19 AARSD1 ACAA2 TNFSF9 COL13A1 EIF1AY PSMC4 LGALS1 PSMA1 F13A1 DDN TSN NEIL3 PA2G4 PECR MSN HNRNPA3 CHST15 CCT5 EZR MAT2A GBA2 ANGPTL4
SOD1 RAB10 ZMYM6 RPS24 SHMT2 RPL7 PKM TEN1 SLC67A1 CAV2 B2M SEC23A TRIM28 PCNP SET GRHL1 MSH5 RCC2 NOTCH3 MYH9 PDCD4 PDP2 RPF2 RPL26 P4HA1
IFRD1 TACSTD2 HSPA8 ATP5IF1 PDIK1L RPL18A FAR1 MAPK8IP3 RPL36AL GAPDH THRAP3 RPL29 B4GALT3 RAVER1 RPS16 FLNA RCN2 PLEK CTNND2 TMEM135 PLEC RPL5 PSMD7

Down-regulated or lower (146):
CDK2AP1, VPS37B, KIF1B, SYTL3, NGFR, ASPM, ARG2, ZNF275, TNNC2, SLC23A2, PLEKHG2, ZFAND2A, TLCD3A, SRRD, FOXD2, ZBTB25, DCLRE1A, PSMC1, WLS, LACC1, BRWD3, MYC, COQ10B, PIGW, DNAJB14,
PIEZO1, ZNF219, CDC42EP2, ZNF711, FGB, DNAJB12, DMAC2L, ZNF142, PIGU, NIN, JUN, XRCC2, CPA4, RAD52, COL6A3, CERS4, PLAAT3, ZFP62, AADAT, NFE2L3, RNASEH1, RNF145, TSPAN5, MTMR4, RETREG2,
BMP2K, DHRS3, IL17RB, SPEG, UBXN1, MAP1LC3B2, MYH13, SAMD8, PPP1R2B, DNAH9, KLF2, USE1, RND3, GEMIN2, RNF115, POLR1D, DIXDC1, ZNF658, ALG10B, ZMYND19, SLC25A39, ZBTB4, UBE2F, CABLES1, METTL2A,
PLIN2, NR3C1, SCNN1A, CHRNA5, SF1, ACSL6, EIF5A2, CCDC14, MROH6, KCNN4, EYS, HDAC8, TSPAN33, NF1, F3, CISD2, SLC39A7, GNG12, IDI1, SAYSD1, HDDC2, SARAF, RGS19, ZDHHC23, OSBPL2,
FBF1, KIAA1210, SEZ6L2, RHOD, SLC39A8, FDFT1, TAF1A, DNAJC5, SLC35A5, KMT5B, APOB, ZNF444, MYH3, WHR1, XRCC5, RAB19, ERMARD, DBNL, BUB1, EEF1AKMT1, GJC1, ZMYM1, CMC1, TMEM175, SCD,
ABCB1, ARAP2, LMF1, LTBP4, ZNF33A, HKDC1, CD63, ZBTB5, PHPT1, STK16, ZEB1, PRKCQ, CACNA1A, MFSD6, PDE2A, CLK1, RWDD2A, HLA-F, RC3H1, VSIR, ARL16
